# ENSG00000230707

Organism: Homo sapiens
Source: CM4AI KOLF21J CRISPRi Gene Perturbation Atlas, Harmonizome

Up-regulated genes (250):
ABCA10 ABHD15 ACRV1 ADAM29 ADAT3 ADGRG7 AGT AKR1D1 AMN ANAPC2 ANKRD63 APOF ART1 ASB12 ASB15 ATP13A5 B3GALT2 BANF2 BBS5 BHMT2 C10orf105 C11orf96 C1orf202 C2CD4A C2orf78
C6orf163 C8orf48 CACNG3 CAMK2B CARD18 CATIP CBFA2T2 CCL27 CD19 CD79A CD8B CDH17 CDHR4 CDK3 CFAP276 CHIT1 CHRDL2 CHRNG CHST13 CLDN2 CLDN9 CLEC1A CLIP4 CLN5 CLSTN3
CNGA4 CPHXL CPSF4L CPXM1 CRYBB2 CSDC2 CTNND2 CYLC1 DCLK3 DDX27 DFFA DLX3 DLX4 DNAJA4 DSG3 EBF2 EBP EDN1 EEF1AKMT1 EFCC1 EIF4E1B ENO3 EPHX4 EPN3 ERICH6B
F5 FAM167A FAM209B FAM86B2 FAM90A1 FBXL19 FBXO40 FCAR FCER1G FGL2 FGR FMOD FPR3 GABRR2 GFAP GHRH GJA4 GJB3 GLP1R GNA15 GP1BB GPR37L1 GREP1 GRHL3 GSTT4
H2AX HAPLN2 HBA2 HCN2 HLA-DMB HOXD10 HPS6 IFITM10 INSM1 IRF5 ISM2 KCNH7 KIAA1958 KMT5B KNG1 KRTAP4-11 LAMB4 LGR5 LIPN LOC114841035 LOX LRTM2 LTB4R2 MAGEB1 MCF2L2
MCMBP MEST MIXL1 MLANA MMP16 MSC MSX1 MTNR1B MUSK NBPF11 NEUROD1 NHS NIPAL4 NMUR2 NPPC OR10K1 OR13C3 OR1R1 OR52A5 OR52P1 OR56B4 OR5B12 OR5B2 OR6B1 OTUD3
OXR1 P2RX2 PABPC1L2B PADI1 PATE2 PCDHAC1 PCDHGA7 PDZD9 PENK PEX3 PGM5 PHOX2A PIH1D2 PLAAT4 PLEKHG7 PLPP4 PNLIPRP3 PRICKLE1 PRRT1B PSORS1C1 PTGS2 PTPN22 PVALEF RAB34 RAET1E
RAMP1 RBM6 REN RGCC RHCE RIMBP2 RNF212 SCNN1G SCRT1 SEC22B SERPINB3 SFRP5 SIK1 SLC25A13 SLC31A2 SLC35A1 SLC39A10 SLC47A2 SLC4A9 SLC5A11 SLC6A2 SLCO1B3 SORCS1 SOX8 SPDYE6
SPINT4 SPRR2A SSMEM1 ST8SIA1 SULT6B1 TAS1R2 TAS2R30 TAS2R39 TBX5 TCAP TECTA TEX101 TEX52 TF TGFBRAP1 TGM7 TIGD4 TIMD4 TMC2 TMEM132A TMEM176B TMIGD2 TMPRSS11F TPSD1 TPTE
TRADD TRIM15 TRIM22 TRMO TRPM1 TRPV2 TSSK4 TTLL4 TTLL8 UBA7 UBXN10 UCP3 UPK1A UPK3BL2 USP34 VAV1 VEGFD VTCN1 VXN WDR3 XCL1 ZEB2 ZFAND5 ZFYVE28 ZNF235
